Organism: Homo sapiens
Source: Harmonizome dataset Carcinogenome Chemical Perturbation Carcinogenicity Signatures
Set type: small molecule perturbation
Association: gene-small molecule perturbation associations by differential expression of gene following small molecule perturbation
Measurement: gene expression by L1000 assay

Increased expression (22):
- RPP38 (ribonuclease P/MRP subunit p38)
- ADRB2 (adrenoceptor beta 2)
- PPARG (peroxisome proliferator activated receptor gamma)
- MAP7 (microtubule associated protein 7)
- SNAP25 (synaptosome associated protein 25)
- SQOR (sulfide quinone oxidoreductase)
- INPP4B (inositol polyphosphate-4-phosphatase type II B)
- CXCL2 (C-X-C motif chemokine ligand 2)
- FZD7 (frizzled class receptor 7)
- HOOK2 (hook microtubule tethering protein 2)
- CDPF1 (cysteine rich DPF motif domain containing 1)
- DCUN1D4 (defective in cullin neddylation 1 domain containing 4)
- PIH1D1 (PIH1 domain containing 1)
- PSMB8 (proteasome 20S subunit beta 8)
- NUP133 (nucleoporin 133)
- INTS3 (integrator complex subunit 3)
- BIRC2 (baculoviral IAP repeat containing 2)
- PHKA1 (phosphorylase kinase regulatory subunit alpha 1)
- GDI2 (GDP dissociation inhibitor 2)
- LOC122526780 (uncharacterized LOC122526780)
- FPGS (folylpolyglutamate synthase)
- COMMD10 (COMM domain containing 10)

Decreased expression (15):
IARS2, NT5DC2, ADI1, CD320, CDC20, ZMIZ1, CCNB2, TARBP1, CSNK1E, DUSP11, MRPS2, EGF, TEX10, TLR4, ZW10

Set: CRCGN014_HEPG2_24H:C02
dimethoxane 39.6 um perturbation at 24 h in HEPG2 (Carcinogenome)
